Silenced gene: NRF1
Species: Homo sapiens
Database: CM4AI KOLF21J CRISPRi Gene Perturbation Atlas, Harmonizome

Up-regulated genes (384):
GLRA3, SLC1A4, RASEF, NEMP2, SHISAL2A, ICAM1, SPEF1, TP53TG5, MTMR12, TUBB2B, ATP8B4, NUTM2G, ITGB1BP2, TAF1B, NTN1, TRIM3, SLC26A7, ALOX12, NYAP1, ROGDI, AMDHD1, DNLZ, SLC34A2, FAHD2A, SETX,
LOC114841035, VAV1, KASH5, FTL, ZNF524, ALG10, SEC14L6, CFAP161, GMPS, GGN, S100B, CDC40, SFT2D2, GPN3, MYCT1, SLC25A44, CEPT1, MYL9, SLC7A8, ECSCR, NFKBID, BRAF, H2AC7, SCN3A, SPINK4,
HINT1, LYSMD2, ZFP91, CEL, SCAND3, FBLN7, KLHL26, SACK1H, PLEKHD1, TCEANC, MCU, CSRNP1, HCLS1, ZNF792, NADK2, MPPED1, CFAP141, GCNA, CREG1, DDTL, TRIM34, OLFML1, VEGFC, INAVA, LOC728743,
MCUR1, TSSK6, FAM131A, ELK3, MRPL36, KLHDC7A, KLHL32, ACOX2, IBTK, ARHGEF4, PAQR8, MBOAT4, FTH1, EDA2R, WNT5B, CEP57, CMC2, ATP2B2, GNPTG, RNF208, GALR2, SEZ6L2, NCBP2, POLD1, LMNB2,
LSM10, NHLRC1, DUSP4, ZDHHC18, FAM131C, SIAE, ZNF473, CRYBA4, LAMB2, REEP1, RPL41, VPS11, CRTC2, USP16, C5, AOC3, ZFP37, F5, CHGA, PDE1B, KRABD2, AGMAT, PLA2G4B, LRCH4, DENND2D,
SNRNP25, CACNA1E, PCDHB14, FANCE, DCTN1, JAM2, IDO1, PIDD1, VDAC3, SMTNL2, CTRL, CALCOCO1, TMEM221, C10orf67, UPF2, RIPOR1, ERICH6, CEP295NL, ORAI1, GAREM2, NR0B1, TYMP, STOX1, STARD8, RNASE1,
WFS1, MASP1, ARMC12, JHY, COL6A3, FGFR1OP2, ANTKMT, BEAN1, LENG1, GLIPR1, IL11RA, LSM2, MYO15A, KEL, SBK2, VSTM2L, GIPR, XCL1, EBI3, FAM178B, AGXT2, TINF2, SERGEF, SNTG1, NELFB,
CD200R1L, SCD5, COX7A2L, DHX38, AK9, ULBP3, MEDAG, PPARGC1A, TF, HHIP, WBP2NL, GPSM1, WDR93, ZNF597, MYH2, HAPLN2, BATF2, SKP1, B3GALNT1, LRRC66, SLC2A14, FBXO4, FLVCR1, SEMA6D, FCGR2A,
IL6R, ENPP3, CTF1, HAPLN1, IFIT1, TSBP1, MYBPHL, APOBEC3G, SLC8A3, CEP43, RSPO2, PCSK1, ABCF1, ZSCAN16, STX19, DYTN, EPHA10, HES2, VWA5B1, NDUFS7, OVCH1, RRP1B, BTBD18, TENT5A, EML3,
HAUS5, SNED1, SYNC, HPS4, EMP3, RAB40B, H4C14, PCNP, ANXA1, C1QTNF2, UCP3, MT1F, CXCL6, CIMAP3, AVPI1, PTGER3, PCDHB3, OCIAD1, PAH, PFN1, ANKAR, PLK2, INSL6, ADGRE3, CRHR2,
OR2F1, INPP5J, PMS1, TDRP, LRRTM1, STAG2, AMACR, DHRS4L2, TEX12, TMSB15B, TMPRSS9, TIRAP, ZBTB39, HAP1, TST, IFI27, SLC28A1, CAV2, FNDC7, ZNF497, PCSK4, IQCC, C19orf18, CCP110, SEPHS1,
CDC14A, RAPSN, MSRB1, AKR1B1, SCN2A, TOR1AIP2, CLSTN2, RPS7, NFIX, PNMA6A, C1QTNF3, SPHK1, SLC30A10, C1orf202, CDKN3, SLC13A4, CXCR4, RHCE, OR2H2, CDH18, ZNF225, ABHD1, NPR2, OTOG, NOD2,
ADCY10, IFT70A, WDHD1, ANKRD31, C10orf95, OTX1, TEFM, MEIKIN, LRRC72, FCHO1, ZFYVE28, LIG4, ALG6, FAM217B, FPR1, TARS2, PTPN4, ZNF610, YWHAE, KYAT3, SLC39A4, TRIM72, OMG, EXO5, INHBE,
ADRB2, MYT1L, KCTD19, PPP1R36, PTPRO, NTMT1, AAR2, SPMIP7, TAS2R19, EFNB1, KISS1R, YAE1, DNAJC18, UNC80, RSRC2, TFPI2, TIMM29, ZNF624, GNG3, ALKBH6, ADGRG1, MYORG, PRRC1, CORO7, FEZ2,
FANCD2OS, FZD5, CD226, GPR87, LIAT1, TFF3, ZXDB, NIM1K, STT3A, ECT2L, TEX52, POM121L2, DRAM1, CLIP4, GLYATL1B, C11orf52, IQUB, RNF32, KLHL17, SMIM24, TRIM37, SLC22A31, RPH3A, DRC5, DEFB134,
PUS10, PKD2L2, PDE1A, PIWIL4, IQCJ, ZNF510, XKRX, PIK3C3, TEX46
